# Rutin (trihydrate)_HS-578T

Organism: Homo sapiens
Source: Harmonizome dataset Tahoe Therapeutics Tahoe 100M Perturbation Atlas
Set type: drug perturbation
Association: gene-drug perturbation associations by differential expression of gene following drug perturbation
Measurement: gene expression by RNA-seq

Rutin (trihydrate) perturbation in HS-578T cell line (Tahoe Therapeutics)

Increased expression (100):
FN1, IGFBP3, COL6A3, SERPINE1, LOXL2, MYH9, PLEC, CALR, CXCL8, PPP1R15A, SPTBN1, BHLHE40, FLNA, SOD2, ATP13A3, TRIO, SEC61A1, SLC39A14, POSTN, SMAD3, TNIP1, ACTN4, ARRDC3, JARID2, MTSS1,
KCNMA1, TNFRSF10B, CADM1, RABGEF1, UBR5, ICAM1, EEF2, RERE, FAT1, PPP1R18, DPYSL3, HSP90AB1, ADM, RPL19, DDIT4, SQLE, ADAM17, COL6A1, CABIN1, PABPC1, AMPD3, ELL2, HNRNPA1, ANKRD11, NAV2,
VEGFA, NFE2L1, CTNND1, ZMIZ1, GNAI3, APP, CAMTA1, HYCC1, MBOAT2, SEPTIN9, KLF7, SPAG9, MSN, HNRNPU, GOLGA2, ITGA5, PFKP, SLC16A1, GYS1, MYO10, P4HA2, ESYT2, PYGL, COL5A1, SLC2A1,
STT3A, CTSB, SIPA1L3, COL7A1, CNOT12, PDIA5, UAP1, TNS1, SHB, NCOR2, DYNC1H1, RPL3, KMT2C, HIVEP2, PTPRF, ADAM9, SDC2, SF3B2, LASP1, GSK3B, KDM7A, VIM, MMAB, SREBF2, MINK1

Decreased expression (100):
- GAPDH (glyceraldehyde-3-phosphate dehydrogenase)
- COL1A1 (collagen type I alpha 1 chain)
- SPARC (secreted protein acidic and cysteine rich)
- ASPH (aspartate beta-hydroxylase)
- PLOD2 (procollagen-lysine,2-oxoglutarate 5-dioxygenase 2)
- CDH13 (cadherin 13)
- GBE1 (1,4-alpha-glucan branching enzyme 1)
- DCBLD2 (discoidin, CUB and LCCL domain containing 2)
- TIMP3 (TIMP metallopeptidase inhibitor 3)
- RPS6 (ribosomal protein S6)
- NKAIN3 (sodium/potassium transporting ATPase interacting 3)
- ALCAM (activated leukocyte cell adhesion molecule)
- ZBTB20 (zinc finger and BTB domain containing 20)
- TRPS1 (transcriptional repressor GATA binding 1)
- ITGA2 (integrin subunit alpha 2)
- MT2A (metallothionein 2A)
- CD44 (CD44 molecule (IN blood group))
- HMGA2 (high mobility group AT-hook 2)
- ACTG1 (actin gamma 1)
- RPS8 (ribosomal protein S8)
- DPYD (dihydropyrimidine dehydrogenase)
- COL1A2 (collagen type I alpha 2 chain)
- PSD3 (pleckstrin and Sec7 domain containing 3)
- HSP90B1 (heat shock protein 90 beta family member 1)
- GLIS3 (GLIS family zinc finger 3)
- CALD1 (caldesmon 1)
- MAGI2 (membrane associated guanylate kinase, WW and PDZ domain containing 2)
- HSP90AA1 (heat shock protein 90 alpha family class A member 1)
- PDE4D (phosphodiesterase 4D)
- VCAN (versican)
- B2M (beta-2-microglobulin)
- FTL (ferritin light chain)
- ZFPM2 (zinc finger protein, FOG family member 2)
- HLA-B (major histocompatibility complex, class I, B)
- CNTN5 (contactin 5)
- RBMS3 (RNA binding motif single stranded interacting protein 3)
- IMMP2L (inner mitochondrial membrane peptidase subunit 2)
- LIMS1 (LIM zinc finger domain containing 1)
- IL6ST (interleukin 6 cytokine family signal transducer)
- RIGI (RNA sensor RIG-I)
- MARCKS (myristoylated alanine rich protein kinase C substrate)
- S100A9 (S100 calcium binding protein A9)
- SAMD9 (sterile alpha motif domain containing 9)
- FBN1 (fibrillin 1)
- TRAM1 (translocation associated membrane protein 1)
- MBNL1 (muscleblind like splicing regulator 1)
- OSMR (oncostatin M receptor)
- NALF1 (NALCN channel auxiliary factor 1)
- SEMA5A (semaphorin 5A)
- TPT1 (tumor protein, translationally-controlled 1)
- RPL35A (ribosomal protein L35a)
- EDIL3 (EGF like and discoidin domains 3)
- RND3 (Rho family GTPase 3)
- LGALS1 (galectin 1)
- TFPI (tissue factor pathway inhibitor)
- RPL28 (ribosomal protein L28)
- RPL8 (ribosomal protein L8)
- PDE3A (phosphodiesterase 3A)
- MTDH (metadherin)
- RPLP0 (ribosomal protein lateral stalk subunit P0)
- MAML2 (mastermind like transcriptional coactivator 2)
- RPS2 (ribosomal protein S2)
- NREP (neuronal regeneration related protein)
- CAV1 (caveolin 1)
- PARP14 (poly(ADP-ribose) polymerase family member 14)
- AHR (aryl hydrocarbon receptor)
- RPS13 (ribosomal protein S13)
- CLTC (clathrin heavy chain)
- RAB2A (RAB2A, member RAS oncogene family)
- NRP1 (neuropilin 1)
- EXOC4 (exocyst complex component 4)
- PLCB1 (phospholipase C beta 1)
- IFIT3 (interferon induced protein with tetratricopeptide repeats 3)
- RPS21 (ribosomal protein S21)
- MT1X (metallothionein 1X)
- POTEF (POTE ankyrin domain family member F)
- LDHA (lactate dehydrogenase A)
- PDIA3 (protein disulfide isomerase family A member 3)
- RPLP1 (ribosomal protein lateral stalk subunit P1)
- BBS9 (Bardet-Biedl syndrome 9)
- UQCRB (ubiquinol-cytochrome c reductase binding protein)
- GLIPR1 (GLI pathogenesis related 1)
- EHBP1 (EH domain binding protein 1)
- MAP1B (microtubule associated protein 1B)
- PAPPA (pappalysin 1)
- RPL26 (ribosomal protein L26)
- CD99 (CD99 molecule (Xg blood group))
- PKM (pyruvate kinase M1/2)
- PALLD (palladin, cytoskeletal associated protein)
- OXR1 (oxidation resistance 1)
- ENO1 (enolase 1)
- SLC4A7 (solute carrier family 4 member 7)
- ADAM12 (ADAM metallopeptidase domain 12)
- RPL12 (ribosomal protein L12)
- PTPN14 (protein tyrosine phosphatase non-receptor type 14)
- TAPBP (TAP binding protein)
- DSTN (destrin, actin depolymerizing factor)
- RPL9 (ribosomal protein L9)
- UBE2E2 (ubiquitin conjugating enzyme E2 E2)
- SEC24D (SEC24 homolog D, COPII component)
